Gene list: A-Vietnam-1203-2004(H5N1)_7Hour_None_GSE43204
Species: Homo sapiens
Database: Harmonizome dataset GEO Signatures of Differentially Expressed Genes for Viral Infections
Study: GSE43204
Link: http://www.ncbi.nlm.nih.gov/geo/query/acc.cgi?acc=GSE43204
Set type: virus perturbation
Association: gene-virus associations by differential expression of gene following viral infection
Measurement: gene expression by microarray

Increased expression (301):
VEGFD, CRYGS, GOLGA6L6, BATF2, HCLS1, GUK1, RPL21, NOS2, AGR3, STON1-GTF2A1L, TMCO2, RPL39L, BOD1, MZB1, POMGNT1, AVIL, UBA52, RPS2, POLR2J, OTOL1, PHYHD1, PDCD2, PRDX3, ZNRF1, RAB7B,
LOC730098, ARB2A, CFAP300, UBE2D3, C1orf162, TMOD4, LPGAT1, MTUS2, FLJ42627, LOC100507140, KRT31, ASXL3, GRAMD2A, TP53TG1, INSL5, UBE2B, ATP5MG, JAML, LOC100129449, FERMT3, CALM1, CDH17, IFT43, SLIT1, TNFSF13B,
CFP, ARPC4-TTLL3, ASB9, KLRG1, LOC100507165, SLFN12, VCF2, COMMD7, NRN1L, TMEM80, CCDC90B, ARL6IP5, NPR1, CRTAM, AP5M1, LOC100506844, LOC100506100, SCGB1D1, SLCO3A1, PSORS1C1, RPL15, PBX3, MX2, MOBP, ACSM5,
HSPB8, DGKI, SKP1, SLC38A11, PTGES3, MPP4, SH2D4B, AQP9, GARIN1B, RIOK3, PTEN, EIF2D, MAN2A2, SLC37A1, LOXHD1, LOC145837, ZNF135, C4B, KRT33B, TCAP, AKR7A2P1, AGBL5, DNAI4, OVGP1, CST8,
GNL1, DDHD2, CELF6, CA12, UBE2I, ANKRD42, SPAG16, ISG15, OAS2, GTF2IRD2, PPAN-P2RY11, CCT5, SEPTIN2, FGF18, UBLCP1, IFNA2, WDFY3-AS2, LAT, FRZB, HMGN3, WASHC3, SERTAD4BP, MYD88, PRRT2, ESPNL,
FAP, FOXD4, STX10, BCL7C, RALA, MYO1G, GPR12, ITGB1BP2, ZNF425, ZDHHC2, CPT1B, TM7SF3, CDO1, MORF4L2, URB1-DT, CPT1C, PLEKHA1, ZNF547, WWP1, UBE2Q1, SDHAF3, CX3CR1, VCX2, SMARCA5, S100A7,
SYNPO2, UBE2L3, AMY1C, CARD9, TGM1, DHX34, EFCAB11, KLHL5, LOC100289098, SERINC4, RC3H2, C2orf68, BANF2, POM121, FGFBP2, ZMYM4, EIF4EBP2, NXPE1, LEAP2, LOC100289045, SNX31, LALBA, ARL3, PRSS30P, STRA8,
FES, MPIG6B, DLX4, AGER, SETD5, RIPK2, KRT34, PDCL3, YTHDC1, MAGOHB, SULT1A1, PTP4A2, MRPS33, MBNL3, FAM153B, CLDN15, ARPC1A, OR7D2, BDH2, FAM162A, CFAP68, HNRNPH3, NPFF, FGF7, ACYP1,
PRADC1, ZNF610, GSDME, HEPACAM2, PEX6, CHP2, RAB4A, FAM153A, KCNE1, TAC3, SCRN3, CXCL10, ICAM4, FUNDC2P2, YES1, UBE2E3, RPS10, NREP, ESR2, BEX5, ELAVL1, COL11A2, SCARB2, ENDOU, EIF4B,
MGC70870, LOC100507191, MRPL20, PTMA, ACTA1, UBE2N, SRCIN1, GP6, LINGO2, LOC283788, TMEM38B, DNAH6, ARHGAP21, IL17RA, DDX18, ANKRD20A5P, TAL2, RPL22, HOXB13, ECPAS, MFNG, VMA21, MBOAT2, ARHGEF6, HOMEZ,
PAPLN, KRTAP4-4, MUCL3, CHCHD3, SERP1, RNF183, IQCN, SKA2, PTPN22, PLPP5, IER3IP1, TAS2R10, GBP3, ISY1, DEFB4A, TPT1-AS1, YWHAZ, TMEM181, CTRB1, ARHGAP5-AS1, AQP3, THAP2, CBFB, IFNA6, GUCY2F,
IFT27, TSPYL3, IL15, AMZ2P1, LINC00326, GRK3, OIT3, HEBP2, MED12L, CEL, KRT36, TPM3, SVIP, FAM194C, GSTM1, NRXN3, MXRA7, POU5F1P3, SCN11A, MRPL11, CCNP, DHX58, C5orf52, ALB, GK2,
ZCCHC2

Decreased expression (299):
LRRC47, TET1, INTU, LOC145783, RAPGEF5, PHF3, LINC02693, IGFBP3, ZNF143, TTC38, DUSP2, ZBTB26, MSX2P1, ZNF256, TUBB4B, F2RL2, JRK, DDX20, ESRP2, MYO1E, BET1L, DSTYK, FOXK1, RAB3D, LTBP2,
ZSWIM1, LNX1, FAM223B, SERPINA4, FANCM, CD44, SEMA3F, DDIT4L, CHD7, PRMT2IP, HAO1, UPRT, EEPD1, MAML1, POLR3B, RHOJ, PSG6, TMT1B, ARHGEF18, LOC645195, SCHIP1, MYC, KRTAP1-1, PHC2, FUT2,
HERPUD1, PGLYRP4, AMIGO3, KATNAL1, ST20-AS1, USP35, RRM2, PRUNE1, HYCC2, LSM14A, RIMS1, SPATA3, HASPIN, CLDN8, SIK2, TPCN2, WNT9A, CACFD1, ECE2, RPP38, RASSF1, GOLGB1, EP400P1, BAIAP2L2, TIAM2,
CRMP1, RAPGEF2, LRPAP1, BAHCC1, VAV2, PLK3, RNF114, DSP, S1PR3, SIAH2, TXNL1, FANCI, MR1, FAM110C, TMEM63A, GABPB1-AS1, NSG1, GEMIN4, CEP68, XKRX, PLEKHO2, DYDC2, CDCA7, LRFN3, TMPRSS13,
IQCC, AOAH, E2F6, GMPPB, EPG5, NEK8, ZNF263, INAVA, KIAA1586, SPICE1, ZNF570, MTBP, AKAP9, TRAM1L1, ESM1, STARD9, ZAP70, TGFB3, SMC5, NUDT6, ABCB1, KCTD16, ZNF419, PDP2, MLYCD,
MAPK10, DEFA4, TRIM11, OPA1, ZSWIM9, SIRAL2, LPAR3, KDM3B, PCDH1, SNX33, LOXL2, GABRA3, MTR, ANKMY2, FAAH, MRM3, FHIP1A, SPRY4, TRIM27, PRMT6, MCM10, BORCS6, CNPPD1, CSTF2T, KLHL30,
CYREN, CRAMP1, HGFAC, NMD3, PIK3CD, RBM26, PAPPA, LRRN4, ZFTA, B3GNT4, IGHMBP2, UTP25, QSOX2, ZNF641, SYNE1, SACK1F, CRTAC1, AQP7P1, TMCC3, RBM19, LIMD1, PMPCB, PRORSD1P, TUBA1B, ZBTB33,
RBSN, FXYD1, PATZ1, NFKBIL1, GOPC, MIR17HG, NOSIP, ZDHHC24, FBXO21, CLCF1, ZNF707, MYH9, PSMD3, NFIL3, AGPAT4, TBC1D13, CNNM1, MYBBP1A, MEX3A, TIGD3, VTI1A, SHC1, DPYSL3, ERF, DEPDC5,
SLC7A6, PTPRF, EIF3C, BLM, ZFYVE1, ZNF79, ZNF764, HLA-B, NUP210, EARS2, HSPA8, DHTKD1, FBXO30, CNTNAP3, BTK, TEKT2, STARD5, TIMM29, LAPTM5, C1orf74, ZNF778, GUSB, EIF5B, KRABD3, PTPRD,
FABP4, RPS4Y2, ZNF37A, NUP98, ZNF473, WDHD1, RUNX2, DNAH5, ZNF165, NAA30, PELI1, EPN3, PRRT3, EFTUD2, GMPS, SLC25A30, FAM9B, ZBTB48, ELF4, CES4A, OR1L4, TMEM131L, CLCN7, SLC26A6, NAGS,
ESCO1, GDA, ZSCAN20, LCE1B, WDR83, IMMT, TPP2, WWP2, SESN1, POU3F2, CENPP, H2AX, ABCG4, RPP14, DENND2C, AUNIP, PRO2958, CDC37L1, DPAGT1, LOC257396, HEATR1, ARMC7, RAB11FIP4, CAVIN1, OSR2,
ARHGAP18, CHKA, COL13A1, APH1B, TIMM8A, FIGNL1, IP6K1, DUSP5, RASL11B, LOC100129138, DDX47, MIER2, CARD10, LINC00324, KCNK5, DYRK3, HERC2P7, GTPBP2, TCAF2, LCN15, HYCC1, TANC1, PELI3, CCDC97
